Panel Housekeeping Cis-Regulatory Depends GSE88700 1
Mus musculus, Enrichr library RNAseq Automatic GEO Signatures Mouse

Study: GSE88700
Set type: genes differentially expressed between conditions of a GEO RNA-seq study

Up-regulated or higher (250):
Abtb2, AC125149.3, Acod1, Acsl1, Adamts4, Adap2, Adora2a, Alpk1, Aoah, Arel1, Arid5a, Art3, Asap3, Asb13, Ascc3, Atp10a, BC023105, Bckdhb, Bcl2a1a, Bcl2a1d, Bst2, C3, Casp1, Ccl3, Ccl4,
Ccl5, Ccnj, Ccrl2, Cd274, Cd40, Cd69, Cdyl2, Cemip2, Cers6, Cfb, Cflar, Clec4e, Clic4, Cmpk2, Cmtr1, Coxfa4l3, Cp, Csf1, Csrnp1, Cxcl10, Cxcl11, Daam1, Daxx, Dgkh, Dll1,
Dram1, Dst, Dtx2, Dusp16, Dusp2, Edn1, Enpp4, Epsti1, Etnk1, Ext1, Fam3b, Fam53c, Fas, Fbn1, Flnb, Fmnl2, Fnbp1l, Fndc3a, Fpr2, Gbp11, Gbp2, Gbp3, Gbp4, Gbp5, Gbp6,
Gbp7, Gbp9, Gca, Gm12250, Gm13535, Gm18342, Gm7535, Gnb4, Golga3, Gphn, Gsap, Gvin4, H2-T22, Hck, Hdac1, Heatr9, Hdc, Helz2, Herc6, Hmgn3, Hoxc4, Icam1, Ifi205, Ifi211, Ifi35,
Ifi44, Ifi47, Ifih1, Ifit1, Ifit2, Igtp, Ikbke, Il12a, Il17rd, Il18, Il1b, Il27, Il4i1, Il6, Irak2, Irf1, Irf7, Irgm2, Isg15, Itgb8, Jak2, Katna1, Lgals9, Macc1, Malt1,
Mapkapk2, Mapkbp1, Marchf5, Marcksl1, Mier3, Mmp13, Mmp14, Mmp25, Ms4a4c, Ms4a4d, Mtus1, Mx1, Mx2, Mycl, Myd88, Nmi, N4bp1, Nampt, Nfkb1, Nfkb2, Nfkbia, Nfkbie, Nfkbiz, Nlrc5, Nod1,
Nod2, Nos2, Notch1, Nt5c3, Otud1, Parp10, Parp12, Parp14, Parp8, Parp9, Pcgf5, Pde4b, Peli1, Phf11b, Phf11c, Phf11d, Pik3r6, Pla1a, Plod3, Pml, Pnp, Ppm1k, Prdx5, Psmb10, Psmb8,
Psmb9, Psme1, Psme2, Psme2b, Ptgs2, Ptprj, Rab11fip1, Rapgef2, Rcn1, Rhbdf2, Rin2, Ripk2, Rmdn3, Rnf19b, Rnf31, Rsad2, Saa3, Samhd1, Sav1, Sdc4, Sec24b, Serpina3f, Serpina3g, Setdb2, Slc25a12,
Slc25a22, Slc28a2, Slc2a6, Slc7a2, Slco3a1, Slfn4, Slfn8, Snn, Sntb1, Socs3, Socs7, Sod2, Sp110-ps1, Sp140, Sp140l1, Sp140l2, Src, St7, Stat1, Stx11, Tagap, Tap1, Tap2, Tapbp, Tarm1,
Tasor2, Tbc1d13, Tet2, Themis2, Tlk2, Tlr3, Tmem67, Tnf, Tnfaip3, Tnfrsf1b, Tnfrsf8, Tnfsf10, Tnfsf15, Traf1, Trim21, Trim30b, Usp12, Usp18, Usp25, Vcan, Whamm, Xkr8, Zc3h7a, Zc3hav1, Zeb1

Down-regulated or lower (250):
2410002F23Rik, 6430548M08Rik, Aatk, Abcg3, Acap3, Acsl3, Adamts10, Adcy9, Agap1, Agfg2, Antxr2, Arhgap18, Arhgap19, Arhgap24, Arhgap27, Arhgap45, Arhgef10l, Arl11, Arl4c, Arrb1, Atg2b, Bend4, Bhlhe41, C130050O18Rik, C2cd2l,
Cacna1a, Calhm2, Camk1, Ccdc142, Ccsap, Cd163, Cd28, Cd300lb, Cdan1, Cebpa, Cep131, Cerk, Cnnm2, Cnr2, Cpeb1, Cpeb2, Ctns, Cxcr4, Cyb5r1, Daglb, Ddi2, Dennd4c, Depdc7, Dhrs3, Dnase2a,
Dock5, E2f2, Eepd1, Engase, Epb41, Epb41l1, Eps8, Ero1b, Eya1, Fads1, Fads3, Fam234b, Fam78a, Fbxo21, Fbxo31, Fcrl1, Fli1, Flvcr1, Foxo3, Foxred2, Gab3, Galnt12, Gcnt1, Gemin4, Gga2,
Gm10392, Gm11633, Gm13238, Gm15367, Gm15897, GM42688, Gm7497, Gnb5, Gpcpd1, Gpr146, Gramd4, Gtf2i, H60b, Hdac5, Hip1, Hmgb1-ps8, Il6ra, Inpp5d, Insyn2b, Iqce, Iqsec1, Irag2, Irf2bp2, Ivns1abp, Kank3,
Kat6b, Kcnk13, Kdsr, Kif21b, Kifc3, Klc4, Klf10, Klhl6, Lama3, Ldb1, Ldlrap1, Lfng, Lhfpl2, Lonrf3, Lpar5, Lpin1, Lrig3, Lrp12, Lyl1, Man1c1, Manba, Marveld1, Mast3, Mef2d, Mfsd11,
Mfsd6, Mical1, Mideas, Mknk2, Mnt, Mtcl2, Mtmr10, Mtss1, N4bp3, Nav2, Nbeal2, Ncapg2, Nemp2, Neurl1a, Nfam1, Nfatc2, Nfic, Nhsl3, Nlrp1b, Nol4l, Tec, Osbpl2, Osgin1, Otulinl, Patz1,
Pck2, Pdxk, Pgap6, Phka2, Pla2g15, Plcb2, Plcg1, Plekhh3, Plscr4, Plxdc1, Mbp, Prkag2, Pwwp2b, Tns1, Rab3il1, Rab40c, Rab4a, Rasgrp3, Rassf3, Rassf5, Rev3l, Rhod, Rnf144b, Rnf150, RP23-478B10.1,
Rxra, S1pr1, Sbk1, Scamp5, Sec14l1, Sgsh, Sh3pxd2a, Skp2, Slc16a6, Slc26a11, Slc37a2, Slc38a12, Slc43a2, Slc45a4, Slc5a3, Slc66a1, Lat2, Slc9a9, Slco2b1, Smad3, Snx24, Snx29, Snx30, Snx8, St6gal1,
Stard9, Steap3, Stxbp5, Susd3, Syngr1, Synj2, Tbc1d2, Tbc1d31, Tbc1d4, Tctn3, Tef, Tex2, Tfap4, Tfeb, Tgfbr1, Tgfbrap1, Thbd, Tlr5, Tmc6, Tmem144, Tmem273, Tmem65, Tmem86a, Tnrc6b, Tpcn1,
Tpm1, Tpra1, Trem2, Trim47, Trim8, Tsc22d1, Tspan14, Ubald1, Unc13a, Utp14b, Vgll4, Vps13c, Vsig4, Wwp1, Zbtb16, Zbtb4, Zdhhc14, Zfand2a, Zfhx3, Zfp36l2, Zfp652, Zfp667, Zfp704, Zmiz1, Zswim6
